Gene list: AC-80-DI95_0.1uM
Species: Homo sapiens
Database: Harmonizome dataset NIBR DRUG-seq U2OS MoA Box Gene Expression Profiles
Description: Dose=0.1uM, Mafenide, Carbonic anhydrase inhibitor targeting CA1, CA3, CA4, CA5A, CA7, CA8, CA11, CA5B, CA10 (Novartis, 3998)
Link: https://pubchem.ncbi.nlm.nih.gov/compound/3998
Set type: drug perturbation
Association: gene-drug perturbation associations by differential expression of gene following drug perturbation
Measurement: gene expression by RNA-seq

Increased expression (156):
CDC20 ATOX1 MRPS21 CCT7 RPL37A SNU13 COX8A SNRPB CST3 KRT17 EIF5AL1 TUFM UBE2C PPP4C KRT81 CALR SLC52A2 TNNT1 FUS NDUFA9 VPS28 RUVBL1 KRT18 COX6B1 SNRPA
HDGF HSPB1 RPS28 ROMO1 RHOG MOGS RNASEK RPLP2 LMNA SCAND1 PTOV1 RPL18 HSPBP1 POLR2E RPL38 EIF6 HMGA1 LOC112694756 UBB GAPDH PRPF8 UBC AP2S1 ACTN4 TPM2
TIMP1 IFITM3 GAMT NUDT1 AIFM2 NDUFC2 PLD6 BOP1 INTS11 AXL HSD17B10 EIF3G PHGDH GSDMD BRAT1 MLF2 RABAC1 MYDGF LGALS3BP FXYD5 MVP NDUFA3 DDX56 ATP5F1D RPL18A
NDUFS7 TRAP1 DDAH2 IMPDH2 PPP1CA IPO4 MRPL14 RPS14 PFDN2 ADRM1 PCOLCE CD151 MFAP2 NDUFA11 UBA1 SSNA1 FKBP4 PSMC3 EEF1A2 SNRPD2 ASL CLPTM1 CCNI RPS15 EXOSC4
UQCC3 ZDHHC12 RAB43 GNG5 IGFBP6 BCAR1 MRPL30 RPS5 SEC61A1 ZFPL1 C6orf58 TECR RPS27 ASPSCR1 PAFAH1B3 DOK7 CTU1 NDUFB10 TIMM17B CLU MYLK3 LSR CTSD EMP3 SLC22A17
UBXN1 ARL2 NOC4L BUD23 GDF11 BCL2L12 GALE FKBP2 FUOM MYL6 SLC3A2 SLC39A3 ATG101 FARSA CORO1B BSG THOP1 RNASEH1 UQCR11 MFSD2B GRN MAPKAPK3 PNKP RPP21 P3H1
CENPM SNX8 CADM4 SYTL1 MAPK12 HM13

Decreased expression (353):
TOMM70, RPS8, C11orf58, MAGEA3, ARHGAP17, RPS4X, CMPK1, RPL23, RPL12, PPARA, SEC14L2, PFN2, RPS6, RPL11, GNL3, MAD2L1, DTD1, OXSR1, HYLS1, GNAS, PSMA1, VIM, RPL6, CMTM3, RPL9,
OTULIN, CFH, IDH1, ANXA5, YBX1, RPS12, TPT1, PPP2CB, RXYLT1, AGO3, PDLIM3, PRDX3, YBX3, ATP1B1, CASP9, HMGN3, LRRC28, PGK1, TENT4A, EEF1A1, SRSF2, NAP1L1, PKN1, MSL3, COMMD1,
PCLAF, DHRS2, FTH1, EIF4G2, EIF1, PEX2, CTDSP2, EIF3M, DUT, RAB18, SLC2A3, NBEAL1, RPS3A, WDR54, STK16, MUSK, CLPTM1L, RBM22, MAGEA12, RPL5, RTF2, RHOA, RPS24, EIF4A2, ZBED4,
ABHD10, FAM217B, TYMS, FRMD6, THUMPD3, SLC39A10, VDAC3, TAOK1, RPS13, PABPC4, RPS23, SARAF, EIF1B, PXMP4, ACAA2, TMEM98, SFR1, PKP4, MTMR3, CCDC43, AADAT, SRSF9, SAE1, CLNS1A, UBA2,
RPS27A, ITGB1BP1, RPL27A, EIF2B2, GOLGA1, RRM2, ATRAID, IVNS1ABP, RHOBTB3, TMEM79, HMGB2, KTN1, INPPL1, SMAD2, ERO1A, ARMH3, MAGEA4, TP53BP2, PSPH, SAMD8, NHSL2, ATP5PO, TAF11, DRAM1, GMFB,
COA4, PTGES3, ACTR2, VAPA, PRCP, GAREM2, COPS9, RPS17, CHEK1, DGUOK, SSR1, MATR3, MAGEA1, GHITM, ARGLU1, FBXO7, TSLIG3B, NUDCD1, CTSC, CEP70, NSD2, ITGB1, NPC2, BZW2, RBL2,
ARL6IP1, RPL4, SRP14, EIF3D, SLC39A14, CCDC6, IFT20, SRSF3, ARMC10, PAK1IP1, ATP5PB, RPL7, RASGEF1A, LDHD, ALDH3A2, ZNF189, GTF3A, C17orf58, FEZ2, CIAO2A, EXOSC2, CD46, SHQ1, KBTBD2, MRPL33,
SYTL4, TCTN3, WDR5, PPP1CC, RAB4A, TPM1, YWHAQ, SMC4, SLC44A1, PXMP2, GANC, SAV1, TTC8, RPL10A, ATP6V1A, TSPAN3, CHMP2B, PYURF, AP3S1, NEDD4, CYP26B1, TUBA1A, RSL24D1, MPP3, TOPBP1,
ZER1, GID8, ERH, GLYAT, ZBED8L, GRAMD4, SF3A1, VMP1, LDHB, ZC3H7B, RAN, RINT1, KLHL22, TXNDC9, SPCS3, U2SURP, GCFC2, MAPK1, MTHFD2, KIF4A, ELF4, MLH1, B2M, CHCHD2, TUSC2,
SOAT1, REEP3, FZD1, CXXC5, CHORDC1, SKA3, ZC3H10, FUNDC2, ZXDC, MTFR1, TPST2, AGO1, FAM3C, CCDC77, TM9SF4, BUB1, TMEM219, KMT2A, ZNF226, CHCHD1, BNIP3L, IQCB1, PLPP3, RPL22, ASPM,
SSU72, LOX, EI24, RMI2, RNGTT, ZNF260, SBDS, ADGRL2, KATNBL1, DIPK1A, TENT4B, CYLD, HACD1, PPP2CA, PPP1R12A, UGGT1, WDFY1, SEPTIN10, NDC1, CAV1, NPRL2, ZNRF2, DBI, PRAME, TCP1,
KPNA1, TRAFD1, SNW1, CDK2AP1, PLAGL2, ELAVL1, GPX8, PLPP1, TMEM248, VPS26A, PEX13, AEBP2, NRAS, CNN3, SNX6, KNOP1, GABPB1, PDIA5, ZIM3, UBE2E3, ERC1, CTPS1, SLC16A2, VPS4B, PPP6R3,
SIVA1, HTR1D, FKBP1C, CALM1, TTC3, MORN2, FAM107B, LIN7C, YWHAH, LSM1, XPO1, FHL2, CKS1B, CREBZF, EXOSC7, TDG, NPM1, METTL4, PM20D1, VPS13C, MIMS1, MBD5, CMC4, BIRC5, PER3,
ANKS6, MBD4, CMTM8, ATP6V1E1, CCNG2, CALM2, WASHC5, RBMX, TPGS2, ANKRD13A, HP1BP3, PRPSAP1, ZNHIT3, GXYLT2, NIP7, WNT5A, INSIG2, ATP5PF, RPL7A, GTPBP8, PIP5K1A, ZNF516, SMIM12, MAGEF1, PBK,
DNAJC25-GNG10, EML4, CYB5A
